Organism: Homo sapiens
Source: Enrichr library LINCS L1000 Chem Pert
Set type: genes differentially expressed after treatment with a drug or compound
Resource: https://clue.io/

Up-regulated or higher (103):
- ADCYAP1 (adenylate cyclase activating polypeptide 1)
- ANXA2P1 (annexin A2 pseudogene 1)
- APEH (acylaminoacyl-peptide hydrolase)
- AQP1 (aquaporin 1 (Colton blood group))
- ARHGEF3 (Rho guanine nucleotide exchange factor 3)
- ASIC2 (acid sensing ion channel subunit 2)
- ATP2B3 (ATPase plasma membrane Ca2+ transporting 3)
- BMP15 (bone morphogenetic protein 15)
- BSPRY (B-box and SPRY domain containing)
- C11orf71 (chromosome 11 open reading frame 71)
- C5 (complement C5)
- C6orf62 (chromosome 6 open reading frame 62)
- CALM3 (calmodulin 3)
- CAPN11 (calpain 11)
- CARMIL1 (capping protein regulator and myosin 1 linker 1)
- CCDC59 (coiled-coil domain containing 59)
- CCL25 (C-C motif chemokine ligand 25)
- CCND1 (cyclin D1)
- CFH (complement factor H)
- CHEK1 (checkpoint kinase 1)
- CHMP6 (charged multivesicular body protein 6)
- CNTN1 (contactin 1)
- COL1A1 (collagen type I alpha 1 chain)
- COX7C (cytochrome c oxidase subunit 7C)
- CST8 (cystatin 8)
- CTBP2 (C-terminal binding protein 2)
- CXCL10 (C-X-C motif chemokine ligand 10)
- DDT (D-dopachrome tautomerase)
- DDX28 (DEAD-box helicase 28)
- DDX4 (DEAD-box helicase 4)
- DHRS2 (dehydrogenase/reductase 2)
- DICER1 (dicer 1, ribonuclease III)
- DKK3 (dickkopf Wnt signaling pathway inhibitor 3)
- DPM2 (dolichyl-phosphate mannosyltransferase subunit 2, regulatory)
- DR1 (down-regulator of transcription 1)
- DTNA (dystrobrevin alpha)
- DVL1 (dishevelled segment polarity protein 1)
- E2F2 (E2F transcription factor 2)
- EDEM3 (ER degradation enhancing alpha-mannosidase like protein 3)
- ELAC2 (elaC ribonuclease Z 2)
- ERBIN (erbb2 interacting protein)
- ERLIN1 (ER lipid raft associated 1)
- FNBP1 (formin binding protein 1)
- FOXC2 (forkhead box C2)
- GAPDH (glyceraldehyde-3-phosphate dehydrogenase)
- GLYR1 (glyoxylate reductase 1 homolog)
- GRIK1 (glutamate ionotropic receptor kainate type subunit 1)
- GSC2 (goosecoid homeobox 2)
- GYS1 (glycogen synthase 1)
- HADHA (hydroxyacyl-CoA dehydrogenase trifunctional multienzyme complex subunit alpha)
- HAVCR1 (hepatitis A virus cellular receptor 1)
- HINT1 (histidine triad nucleotide binding protein 1)
- HNF4G (hepatocyte nuclear factor 4 gamma)
- HNRNPH2 (heterogeneous nuclear ribonucleoprotein H2)
- HOXB8 (homeobox B8)
- HSP90B1 (heat shock protein 90 beta family member 1)
- HSPG2 (heparan sulfate proteoglycan 2)
- HSPH1 (heat shock protein family H (Hsp110) member 1)
- HTATSF1 (HIV-1 Tat specific factor 1)
- HUNK (hormonally up-regulated Neu-associated kinase)
- HUS1 (HUS1 checkpoint clamp component)
- IGHM (immunoglobulin heavy constant mu)
- IQGAP1 (IQ motif containing GTPase activating protein 1)
- ISOC1 (isochorismatase domain containing 1)
- KCNA10 (potassium voltage-gated channel subfamily A member 10)
- KLHL11 (kelch like family member 11)
- KLHL26 (kelch like family member 26)
- KLK8 (kallikrein related peptidase 8)
- KNG1 (kininogen 1)
- LAMB4 (laminin subunit beta 4)
- LMX1B (LIM homeobox transcription factor 1 beta)
- MELK (maternal embryonic leucine zipper kinase)
- NFE2L2 (NFE2 like bZIP transcription factor 2)
- NOSIP (nitric oxide synthase interacting protein)
- NREP (neuronal regeneration related protein)
- NRL (neural retina leucine zipper)
- NTRK2 (neurotrophic receptor tyrosine kinase 2)
- NUSAP1 (nucleolar and spindle associated protein 1)
- ODR4 (odr-4 GPCR localization factor homolog)
- OR10H2 (olfactory receptor family 10 subfamily H member 2)
- OXSR1 (oxidative stress responsive kinase 1)
- P4HA2 (prolyl 4-hydroxylase subunit alpha 2)
- PCM1 (pericentriolar material 1)
- PPIL2 (peptidylprolyl isomerase like 2)
- PRB1 (proline rich protein BstNI subfamily 1)
- PRCP (prolylcarboxypeptidase)
- PRNP (prion protein (Kanno blood group))
- PSIP1 (PC4 and SRSF1 interacting protein 1)
- PSMC6 (proteasome 26S subunit, ATPase 6)
- PTK2B (protein tyrosine kinase 2 beta)
- RAB3GAP1 (RAB3 GTPase activating protein catalytic subunit 1)
- RAD50 (RAD50 double strand break repair protein)
- RRAGA (Ras related GTP binding A)
- SMC1A (structural maintenance of chromosomes 1A)
- SMG7-AS1 (SMG7 antisense RNA 1)
- SPEN (spen family transcriptional repressor)
- TAF4 (TATA-box binding protein associated factor 4)
- TIMP2 (TIMP metallopeptidase inhibitor 2)
- TKFC (triokinase and FMN cyclase)
- UBQLN2 (ubiquilin 2)
- WASHC3 (WASH complex subunit 3)
- WASHC4 (WASH complex subunit 4)
- ZNF586 (zinc finger protein 586)

Down-regulated or lower (183):
PPP2R5D, BTF3, HOXC10, ACRV1, CARD10, EPB41L1, ATP9A, ZNHIT6, CR2, EYA2, NTRK2, ATXN2, CTAG2, ATP6V0C, NRTN, MINAR1, NET1, CAPRIN2, ABHD5, CMAHP, APRT, H2BC8, GLRX5, CD33, HGF,
MFSD1, PSTPIP1, PSMG1, GABPA, NRSN2, BBIP1, USP14, C6orf47, ADGRB3, IFRD2, WIPI1, SPP1, BPIFA1, CCL8, CSPG4, GALR3, ADAMTS6, PTGS2, ACTL8, PECR, PRKAR1B, GNAO1, MEP1A, CIAPIN1, CDC14B,
CDK2, RASGRF1, ING1, NCDN, BAD, CD27, KLHL23, CLTA, ALOX5AP, AHCYL2, ACTR1A, ZMYM2, C14orf93, USP6NL, EFNA4, FZD1, EFCAB14, GFAP, MSH6, EPM2A, EIF5B, RSU1, ADAM20, CD55, IHH,
NRIP1, CCNI, HIF3A, TSEN2, C1QL1, NRF1, CANX, CLEC5A, BBS10, ALDH6A1, FER, DHX29, CPNE6, INF2, GHR, ETAA1, IL6, HESX1, ABCC6, EPOR, ENOX2, FLJ20712, NOTCH1, ZNF821, FKBP1A,
APC2, DAB2, ELAVL4, RAB27A, DNAI1, GAD2, ZNF783, GNAT1, LRRC41, NRXN1, ZNF79, CEP97, DCAF8, CDH2, HTR3A, CDC20, CYP2A7, GNB1, DHRS7, ICAM3, B4GALT1, FXR1, KYAT3, CCL18, ATF4,
ATP6V0E1, GLCE, BAZ2A, ZNF468, CD4, ARHGAP33, DZIP3, APOBEC3A, SHB, GRB14, KAZN, ANXA2P3, ASGR2, HPCAL4, NR1H2, B3GAT1, ADRB3, CHL1, CACYBP, KDSR, STAT5B, EIF3K, FAM90A1, ADAR, BLNK,
APBB2, HOXA6, CHN2, ATXN7L1, CACNA1I, BLOC1S1, HS2ST1, APOC4, WSB1, DNAJC9, PIK3C2B, IL1A, COL4A3, CD1B, DCK, BUB1, SRC, ELF4, VENTXP1, ITGAE, P2RY14, DLEC1, BFAR, ZNHIT2, CD47,
HBB, GJB5, IFNA2, PAK4, CIZ1, RANBP2, TBL1Y, DEK

Gene set: CPC012 ASC 24H-BRD-K56653679-10.0
